# CPC006 SKM1 6H-BRD-K92301463-10.0

Organism: Homo sapiens
Source: Enrichr library LINCS L1000 Chem Pert
Set type: genes differentially expressed after treatment with a drug or compound
Resource: https://clue.io/

Up-regulated or higher (80):
- CLN3 (CLN3 lysosomal/endosomal transmembrane protein, battenin)
- DNTTIP2 (deoxynucleotidyltransferase terminal interacting protein 2)
- EPHA3 (EPH receptor A3)
- LOXL1 (lysyl oxidase like 1)
- NR0B2 (nuclear receptor subfamily 0 group B member 2)
- PTK2B (protein tyrosine kinase 2 beta)
- LINC00115 (long independently transcribed non-coding RNA 115)
- GP9 (glycoprotein IX platelet)
- CASKIN2 (CASK interacting protein 2)
- CHMP1B (charged multivesicular body protein 1B)
- HNF4A (hepatocyte nuclear factor 4 alpha)
- NUDT7 (nudix hydrolase 7)
- ABCC6 (ATP binding cassette subfamily C member 6)
- ZSCAN5A (zinc finger and SCAN domain containing 5A)
- AURKA (aurora kinase A)
- AAK1 (AP2 associated kinase 1)
- MAPKAPK5-AS1 (MAPKAPK5 antisense RNA 1)
- HACL2 (2-hydroxyacyl-CoA lyase 2)
- ST3GAL6 (ST3 beta-galactoside alpha-2,3-sialyltransferase 6)
- EPS8 (EGFR pathway substrate 8, signaling adaptor)
- PMPCA (peptidase, mitochondrial processing subunit alpha)
- ZWINT (ZW10 interacting kinetochore protein)
- NR2F6 (nuclear receptor subfamily 2 group F member 6)
- APOA1 (apolipoprotein A1)
- CENPC (centromere protein C)
- ZNF586 (zinc finger protein 586)
- HEMK1 (HemK methyltransferase 1, mitochondrial release factors N(5)-glutamine)
- C5 (complement C5)
- TLCD3A (TLC domain containing 3A)
- MYLK (myosin light chain kinase)
- HSPH1 (heat shock protein family H (Hsp110) member 1)
- CLEC16A (C-type lectin domain containing 16A)
- ZWILCH (zwilch kinetochore protein)
- BSPRY (B-box and SPRY domain containing)
- ATN1 (atrophin 1)
- DCAF11 (DDB1 and CUL4 associated factor 11)
- CORO1A (coronin 1A)
- RITA1 (RBPJ interacting and tubulin associated 1)
- ZXDB (zinc finger X-linked duplicated B)
- G6PC2 (glucose-6-phosphatase catalytic subunit 2)
- DICER1 (dicer 1, ribonuclease III)
- CRTAP (cartilage associated protein)
- CNTNAP2 (contactin associated protein 2)
- WSB1 (WD repeat and SOCS box containing 1)
- FKBP1A (FKBP prolyl isomerase 1A)
- MPC2 (mitochondrial pyruvate carrier 2)
- ITGB3 (integrin subunit beta 3)
- RFC2 (replication factor C subunit 2)
- DTL (denticleless E3 ubiquitin protein ligase adapter)
- AP2S1 (adaptor related protein complex 2 subunit sigma 1)
- SMC1A (structural maintenance of chromosomes 1A)
- RAP2A (RAP2A, member of RAS oncogene family)
- MELK (maternal embryonic leucine zipper kinase)
- CEP97 (centrosomal protein 97)
- DDX28 (DEAD-box helicase 28)
- ADH5 (alcohol dehydrogenase 5 (class III), chi polypeptide)
- RNH1 (ribonuclease/angiogenin inhibitor 1)
- KLF9 (KLF transcription factor 9)
- ERLIN1 (ER lipid raft associated 1)
- IGHM (immunoglobulin heavy constant mu)
- CD81 (CD81 molecule)
- CNTN1 (contactin 1)
- EDA (ectodysplasin A)
- PNLIPRP2 (pancreatic lipase related protein 2 (gene/pseudogene))
- PMVK (phosphomevalonate kinase)
- ANKRD12 (ankyrin repeat domain 12)
- GABRP (gamma-aminobutyric acid type A receptor subunit pi)
- IL13RA1 (interleukin 13 receptor subunit alpha 1)
- AMZ2 (archaelysin family metallopeptidase 2)
- NREP (neuronal regeneration related protein)
- CCL17 (C-C motif chemokine ligand 17)
- CDHR1 (cadherin related family member 1)
- HSP90B1 (heat shock protein 90 beta family member 1)
- SYNGR3 (synaptogyrin 3)
- EP300 (EP300 lysine acetyltransferase)
- EMILIN1 (elastin microfibril interfacer 1)
- STX1A (syntaxin 1A)
- STIMATE (STIM activating enhancer)
- EIF4B (eukaryotic translation initiation factor 4B)
- PHGDH (phosphoglycerate dehydrogenase)

Down-regulated or lower (95):
- DCP1A (decapping mRNA 1A)
- ETF1 (eukaryotic translation termination factor 1)
- RAB11FIP2 (RAB11 family interacting protein 2)
- CAPG (capping actin protein, gelsolin like)
- TIMM9 (translocase of inner mitochondrial membrane 9)
- SESN1 (sestrin 1)
- IFT81 (intraflagellar transport 81)
- KPNA3 (karyopherin subunit alpha 3)
- RABEPK (Rab9 effector protein with kelch motifs)
- ENDOU (endonuclease, poly(U) specific)
- EIF5A (eukaryotic translation initiation factor 5A)
- ZNHIT3 (zinc finger HIT-type containing 3)
- ABLIM1 (actin binding LIM protein 1)
- NPM1 (nucleophosmin 1)
- GART (phosphoribosylglycinamide formyltransferase, phosphoribosylglycinamide synthetase, phosphoribosylaminoimidazole synthetase)
- DKC1 (dyskerin pseudouridine synthase 1)
- RADX (RPA1 related single stranded DNA binding protein, X-linked)
- TRMT13 (tRNA methyltransferase 13)
- FOLR1 (folate receptor alpha)
- ZNF83 (zinc finger protein 83)
- ADAMTS7 (ADAM metallopeptidase with thrombospondin type 1 motif 7)
- GH1 (growth hormone 1)
- AHCYL2 (adenosylhomocysteinase like 2)
- DCPS (decapping enzyme, scavenger)
- SHLD2 (shieldin complex subunit 2)
- BLTP2 (bridge-like lipid transfer protein family member 2)
- HLA-DRA (major histocompatibility complex, class II, DR alpha)
- CDC42EP2 (CDC42 effector protein 2)
- CTTN (cortactin)
- ANK1 (ankyrin 1)
- ZZEF1 (zinc finger ZZ-type and EF-hand domain containing 1)
- ABHD2 (abhydrolase domain containing 2, acylglycerol lipase)
- ZNF783 (zinc finger protein 783)
- ZSCAN12 (zinc finger and SCAN domain containing 12)
- COPE (coat protein complex I subunit epsilon)
- DPYSL4 (dihydropyrimidinase like 4)
- PIGF (phosphatidylinositol glycan anchor biosynthesis class F)
- URI1 (URI1 prefoldin like chaperone)
- KIR3DX1 (killer cell immunoglobulin like receptor, three Ig domains X1 (pseudogene))
- SPEN (spen family transcriptional repressor)
- FTCD (formimidoyltransferase cyclodeaminase)
- GATA3 (GATA binding protein 3)
- ACRV1 (acrosomal vesicle protein 1)
- SMNDC1 (survival motor neuron domain containing 1)
- QTGAL (queuosine-tRNA galactosyltransferase)
- EPB41L1 (erythrocyte membrane protein band 4.1 like 1)
- ZNF10 (zinc finger protein 10)
- ABCA6 (ATP binding cassette subfamily A member 6)
- ASB4 (ankyrin repeat and SOCS box containing 4)
- PSMG1 (proteasome assembly chaperone 1)
- GAR1 (GAR1 ribonucleoprotein)
- ASMT (acetylserotonin O-methyltransferase)
- NR4A3 (nuclear receptor subfamily 4 group A member 3)
- ACOT9 (acyl-CoA thioesterase 9)
- IFNA14 (interferon alpha 14)
- ZNF821 (zinc finger protein 821)
- NRP1 (neuropilin 1)
- ADAMTS8 (ADAM metallopeptidase with thrombospondin type 1 motif 8)
- HGFAC (HGF activator)
- ABCA5 (ATP binding cassette subfamily A member 5)
- GABBR2 (gamma-aminobutyric acid type B receptor subunit 2)
- ATP2B2 (ATPase plasma membrane Ca2+ transporting 2)
- TLE6 (TLE family member 6, subcortical maternal complex member)
- CPOX (coproporphyrinogen oxidase)
- CPNE3 (copine 3)
- CCDC40 (coiled-coil domain 40 molecular ruler complex subunit)
- CPEB1 (cytoplasmic polyadenylation element binding protein 1)
- LHX1 (LIM homeobox 1)
- ZSCAN16 (zinc finger and SCAN domain containing 16)
- ZNHIT2 (zinc finger HIT-type containing 2)
- HS3ST1 (heparan sulfate-glucosamine 3-sulfotransferase 1)
- HPCAL1 (hippocalcin like 1)
- LHCGR (luteinizing hormone/choriogonadotropin receptor)
- LPGAT1 (lysophosphatidylglycerol acyltransferase 1)
- ZYX (zyxin)
- LBP (lipopolysaccharide binding protein)
- CPNE6 (copine 6)
- ARF1 (ARF GTPase 1)
- CCDC33 (coiled-coil domain containing 33)
- ZNF79 (zinc finger protein 79)
- NRAS (NRAS proto-oncogene, GTPase)
- TDRD3 (tudor domain containing 3)
- GABRE (gamma-aminobutyric acid type A receptor subunit epsilon)
- DPP6 (dipeptidyl peptidase like 6)
- ARL6IP4 (ARF like GTPase 6 interacting protein 4)
- KCNH4 (potassium voltage-gated channel subfamily H member 4)
- DPF2 (double PHD fingers 2)
- MRPL19 (mitochondrial ribosomal protein L19)
- ICAM3 (intercellular adhesion molecule 3)
- GFAP (glial fibrillary acidic protein)
- CMPK1 (cytidine/uridine monophosphate kinase 1)
- NPR2 (natriuretic peptide receptor 2)
- DTNA (dystrobrevin alpha)
- IDH3B (isocitrate dehydrogenase (NAD(+)) 3 non-catalytic subunit beta)
- ZNHIT6 (zinc finger HIT-type containing 6)
